CPC010 A375 6H-trichostatin a-10.0
Homo sapiens, Enrichr library LINCS L1000 Chem Pert

Set type: genes differentially expressed after treatment with a drug or compound
Resource: https://clue.io/

Up-regulated or higher (245):
ABR, ABRAXAS2, ACADL, ACKR4, ACOX1, ADAMTS8, ADCK2, ADCYAP1, AFF1, AGRN, AKAP8L, AKR1C2, AKR1C3, ALAS1, ALDH7A1, ALDOB, ANKRA2, ANXA11, AOC3, AP3B1, APAF1, APBA1, APBB2, APOA1, APOC1,
APOE, ARF6, ARHGAP28, ARHGAP29, ARHGDIA, ARSD, ASRGL1, ATAD2, ATP5PF, ATP6V0E1, ATP6V1D, ATP6V1F, ATXN10, ATXN2L, AURKA, AVP, BAX, BFSP2, BLTP2, BMERB1, BNIP3, BSPRY, BTF3, BTF3P11, C10orf95,
C11orf71, C1QA, C1QB, C6orf62, CA12, CACNA1D, CACNA1F, CALCRL, CCDC144A, CCDC59, CCDC91, CCKBR, CCNA1, CCNA2, CCND1, CCND2, CCP110, CD2BP2, CD33, CD44, CD8B, CD93, CDKL3, CDKN2A, CDO1,
CFH, CHCHD7, CHIT1, CHMP4A, CHRDL1, CIZ1, CLCA2, CLOCK, CMPK1, CNOT3, CNOT8, COCH, COL18A1, COPS7B, COPS8, CPNE3, CREBL2, CREG1, CRH, CTNNA1, CXCR6, CYP11A1, DAPK1, DCTD, DDX42,
DDX52, DHRS12, DICER1, DKK3, DLEC1, DMAC2, DMTN, DNAH3, DNASE1L3, DNMT3L, DOC2A, DR1, DRD1, DST, DUSP22, EDNRA, EIF2D, EMG1, EPS8, EPS8L1, ESRRA, ETV2, FAM182B, FBXL12, FBXO24,
FBXO42, FBXO9, FOSL2, FSHB, FUT1, FYN, FZD9, GADD45A, GBP2, GHR, GNAI3, GOLGA1, GOLGB1, GP6, GPD2, GRK6, GRM1, GTF2H3, GULP1, H2AX, HADHA, HBS1L, HERC6, HESX1, HIC2,
HIGD1B, HMOX2, HOMER3, HSPH1, IDS, IFI44L, IGFBP1, IGHM, IL16, IL17RC, IMP4, ITGB3, ITGB4, ITPK1, ITPR1, ITPR2, JMJD7, KAT2B, KAT7, KAZN, KCTD14, KHDRBS3, KIF15, KIF18A, KIF18B,
LAP3, LEPR, LHFPL6, MAP3K4, MCOLN1, MELK, MLLT11, MPIG6B, MTERF3, MXI1, NABP2, NAXD, NEU2, NFIB, NOLC1, NPAS1, NPBWR2, NPTN, NPY, NR0B1, NR0B2, NR2F6, NREP, NUDCD3, ORC1,
OTUB1, PAGR1, PGM1, PIN1P1, PKP3, PLPBP, PLS1, PMP22, PMPCA, PNLIPRP2, POGLUT2, POU3F2, PPIG, PPP6R1, PRAMEF11, PRCP, PRKCQ, PRY, PSMD13, PTK2B, RARB, RASA1, RETREG2, SDHAF3, SRCAP,
ST3GAL6, STIMATE, STUM, SYNRG, TADA3, TAF7L, TCP11L1, TEDC2, TGFB2, TRIM2, USP22, VCAM1, WSB1, XIST, XK, ZNF410, ZNF432, ZNF512B, ZNF586, ZSCAN32

Down-regulated or lower (168):
AASDHPPT, ABL2, ACTR2, ACYP2, ADM, ADSL, AGK, AHR, ALX3, ALX4, AMACR, AP1M2, AP3D1, APOB, APOBR, ARHGAP25, ARHGAP28, ARHGAP33, ARID3B, ARID5B, ARL1, ARL3, ASF1B, ASGR1, ATAD3A,
ATP4B, ATP5PO, ATP6V0C, ATP6V0E1, ATP6V1C1, ATXN1, BAHCC1, BBIP1, BCR, BHLHE40, BHMT, BIRC3, BLZF1, BMP4, BOP1, BTG3, C2, CADM4, CALU, CALY, CAMK2A, CAMSAP1, CAMSAP2, CAPZB, CASP3,
CASP6, CBX3, CCHCR1, CCNG1, CD207, CDHR1, CDK5RAP3, CDV3, CEP76, CGGBP1, CHL1, CISD1, CLEC7A, CLIC3, CMAHP, COL4A6, CROCC, CSPG5, CTRL, CUL9, CXCR4, CYFIP2, CYP2A7P1, CYP3A4, DAXX,
DCAF8, DCLK2, DDX3X, DEGS1, DHDDS, DIP2C, DKK3, DMAC2L, DNAH17, DNAH9, DNAI2, DNAJC4, DOK2, DPYSL3, EHD1, EIF3M, EIF4A1, EIF5A, ELAVL1, ELP5, EMC7, ERAP1, ERLIN1, EXOSC4, FAM13A,
FAM149B1, FASLG, FBN1, FGA, FHL2, FHL3, FTSJ1, GAA, GABRR2, GAPDH, GART, GDI2, GINS4, GPR137, GPR50, GRIN1, GTF2H5, H3C8, HBB, HILPDA, HLA-DMA, HNRNPA3P1, HOXA10, HRC, HRH3,
HSPA1A, HSPB1, IDH2, IFNA14, IL4R, JMJD6, JPT2, KIF14, KNG1, LINC01565, LMF2, LYRM1, MAPKAPK2, METRN, NALF2, NIPSNAP2, NRAS, NUS1P3, NUSAP1, PCM1, PDE4DIP, PRDX6, PRR15L, PTPN1, PTPRJ,
PUM2, RAB11FIP2, RECK, RERE, RFX5, RUVBL1, SESN1, SH3BP5, SMIM2, SNU13, STAT5B, TCERG1, TEX264, TMCO1, TMEM63A, TNPO2, TUBB6, WDR83OS
